Gene set: BRD-A43126523_NCGC00183690-01_HA1E_24.0_h_10.0_um
Species: Homo sapiens
Database: Harmonizome dataset LINCS L1000 CMAP Signatures of Differentially Expressed Genes for Small Molecules
Set type: small molecule perturbation
Association: gene-small molecule associations by differential expression of gene following small molecule perturbation
Measurement: gene expression by L1000 assay

Increased expression (98):
- CEP15 (centrosomal protein 15)
- RIOK3 (RIO kinase 3)
- ERO1A (endoplasmic reticulum oxidoreductase 1 alpha)
- H1-0 (H1.0 linker histone)
- MFAP5 (microfibril associated protein 5)
- CCDC28A (coiled-coil domain containing 28A)
- INSR (insulin receptor)
- TMC5 (transmembrane channel like 5)
- SLC12A2 (solute carrier family 12 member 2)
- RRAGD (Ras related GTP binding D)
- INHBA (inhibin subunit beta A)
- CHIC2 (cysteine rich hydrophobic domain 2)
- EMX2 (empty spiracles homeobox 2)
- DUOX2 (dual oxidase 2)
- GOLGA8A (golgin A8 family member A)
- SPRY2 (sprouty RTK signaling antagonist 2)
- P4HA2 (prolyl 4-hydroxylase subunit alpha 2)
- SLC2A3 (solute carrier family 2 member 3)
- STC1 (stanniocalcin 1)
- TNS1 (tensin 1)
- TMEM47 (transmembrane protein 47)
- MMP12 (matrix metallopeptidase 12)
- RAB11FIP2 (RAB11 family interacting protein 2)
- SPARC (secreted protein acidic and cysteine rich)
- GALC (galactosylceramidase)
- HMGXB4 (HMG-box containing 4)
- PMAIP1 (phorbol-12-myristate-13-acetate-induced protein 1)
- DNAJB2 (DnaJ heat shock protein family (Hsp40) member B2)
- WDTC1 (WD and tetratricopeptide repeats 1)
- FOXN3 (forkhead box N3)
- ATF3 (activating transcription factor 3)
- OLFM4 (olfactomedin 4)
- CPE (carboxypeptidase E)
- ERGIC3 (ERGIC and golgi 3)
- POMZP3 (POM121 and ZP3 fusion)
- ENO2 (enolase 2)
- GDF15 (growth differentiation factor 15)
- NOL3 (nucleolar protein 3)
- MYL6B (myosin light chain 6B)
- CITED2 (Cbp/p300 interacting transactivator with ED-rich tail 2)
- IRS2 (insulin receptor substrate 2)
- SLC25A4 (solute carrier family 25 member 4)
- ALDOC (aldolase, fructose-bisphosphate C)
- CDKN1A (cyclin dependent kinase inhibitor 1A)
- PTPRN2 (protein tyrosine phosphatase receptor type N2)
- RBM6 (RNA binding motif protein 6)
- PLCB4 (phospholipase C beta 4)
- HLA-DQA1 (major histocompatibility complex, class II, DQ alpha 1)
- NUPR1 (nuclear protein 1, transcriptional regulator)
- ACADVL (acyl-CoA dehydrogenase very long chain)
- GREM1 (gremlin 1, DAN family BMP antagonist)
- PAN2 (poly(A) specific ribonuclease subunit PAN2)
- PGM1 (phosphoglucomutase 1)
- NRN1 (neuritin 1)
- SLC35A3 (solute carrier family 35 member A3)
- GOLGA8B (golgin A8 family member B)
- VLDLR (very low density lipoprotein receptor)
- GSDMB (gasdermin B)
- PSAP (prosaposin)
- KDM3A (lysine demethylase 3A)
- HECA (HECA ribonucleoprotein granule regulator)
- 1060P11.3
- NPC1 (NPC intracellular cholesterol transporter 1)
- SULF1 (sulfatase 1)
- FEZ1 (fasciculation and elongation protein zeta 1)
- PLAAT3 (phospholipase A and acyltransferase 3)
- APLP2 (amyloid beta precursor like protein 2)
- CEACAM1 (CEA cell adhesion molecule 1)
- CERS6 (ceramide synthase 6)
- HK2 (hexokinase 2)
- SLC67A1 (solute carrier family 67 member 1)
- PELI1 (pellino E3 ubiquitin protein ligase 1)
- RPS6KA2 (ribosomal protein S6 kinase A2)
- VEGFA (vascular endothelial growth factor A)
- ARG2 (arginase 2)
- MAFF (MAF bZIP transcription factor F)
- TUFT1 (tuftelin 1)
- COL5A2 (collagen type V alpha 2 chain)
- P4HA1 (prolyl 4-hydroxylase subunit alpha 1)
- ENTREP1 (endosomal transmembrane epsin interactor 1)
- MXI1 (MAX interactor 1, dimerization protein)
- DUSP6 (dual specificity phosphatase 6)
- GLB1L2 (galactosidase beta 1 like 2)
- ZDHHC11 (zDHHC palmitoyltransferase 11)
- MAP9 (microtubule associated protein 9)
- GPI (glucose-6-phosphate isomerase)
- LGALS8 (galectin 8)
- BNIP3 (BCL2 interacting protein 3)
- GGT1 (gamma-glutamyltransferase 1)
- NDRG1 (N-myc downstream regulated 1)
- CA2 (carbonic anhydrase 2)
- RGL2 (ral guanine nucleotide dissociation stimulator like 2)
- WFS1 (wolframin ER transmembrane glycoprotein)
- EGR1 (early growth response 1)
- CD55 (CD55 molecule (Cromer blood group))
- SPAG4 (sperm associated antigen 4)
- ASNS (asparagine synthetase (glutamine-hydrolyzing))
- SLC6A8 (solute carrier family 6 member 8)

Decreased expression (117):
ACOT9, ADGRE5, AMD1, AMDHD2, ASF1A, AURKA, BAG3, BMI1, BST2, C6orf62, CCL2, CCND1, CCT2, CDC20, CDC42SE1, CDCA3, CDKN2C, CENPA, CHST15, CKS2, COL6A1, COLEC12, COMMD3, DCTPP1, DKC1,
DLGAP5, DNAJA1, DNAJB1, EIF1AX, EIF4A1, EIF5, ELK3, EMP3, FABP5, FAM30A, FBLN1, FRZB, FSCN1, GAL, GCLM, GLIPR1, GPX3, HMMR, HMOX1, HOPX, HOXA10, HOXA5, HSPA1A, HSPA8, ID1,
ID2, ID3, IGF2BP3, IGHD, IGHM, IGKV1-5, IGKV3-20, IGKV4-1, IGLJ3, IGLV2-23, JADE2, JPT1, KIF20A, KPNA2, KRT10, LAMB1, LAPTM4B, LBR, LPAR1, LRRC17, MARCKS, MAT2A, MTSS1, NETO2, NOP16,
PBK, PDGFA, PITX1, PLA2G2A, PLK1, PMM2, POLE2, PPIF, PRDX4, PTP4A2, RPL27A, RPL38, RPP40, RPS11, RRS1, RUVBL1, S100A2, SDF2L1, SERPINB9, SFN, SFPQ, SLC26A2, SOX4, SPON1, SQLE,
SRGN, SRSF1, SRSF2, SRSF3, SRSF7, ST6GAL1, SYNCRIP, TCF4, TIMM13, TM4SF1, TNFAIP2, TNFAIP6, TRA2B, TUBB, VAMP8, YWHAZ, ZMIZ1
